# AC-44-UR36_0.1uM

Organism: Homo sapiens
Source: Harmonizome dataset NIBR DRUG-seq U2OS MoA Box Gene Expression Profiles
Set type: drug perturbation
Association: gene-drug perturbation associations by differential expression of gene following drug perturbation
Measurement: gene expression by RNA-seq

Dose=0.1uM, N-(4-Chlorophenyl)-2-[(pyridin-4-ylmethyl)amino]benzamide, Angiogenesis Inhibitors;KIT (C-KIT) Inhibitors;VEGFR-2 (FLK-1/KDR) Inhibitors;VEGFR-1 (Flt-1) Inhibitors targeting FLT1, KDR, KIT (Novartis, 9797919)

Increased expression (51):
TAGLN, NDUFA13, KRT17, GNG5, PLPP2, TNNT1, MLF2, PPP4C, RPL18A, ATOX1, MYL2, S100A6, FTL, HDGF, SF3B6, RHOG, CRYAB, RPL37A, TNNI3, COX8A, CTSD, TMEM238, CREB3L4, PIH1D1, CD59,
P4HB, CD151, PSMB6, RPS15, MOGS, TMEM160, NDUFB10, HSPB1, ROMO1, RPL41, JUND, MFAP2, RPS5, PYCR1, CALB2, EPHB2, DDAH2, TBCB, TIMM8B, MBOAT7, PTOV1, VPS28, COX6B1, KRT81, SNRPD2,
BOP1

Decreased expression (48):
DHRS2 RPS4X VPS26A PRDX3 SLC25A5 EEF1A1 TCP1 RPS8 NUDT16L1 MAGEA12 ARL6IP1 RPL23 ID1 ARF6 RRM2 RPL10A RPL4 COX7C YBX1 SRSF9 MTCH1 CHCHD2 TPT1 LAMTOR5 THOC7
ACO1 RPS6 MRPS6 SENP1 ARFGAP3 RBM3 JPT1 RPS17 BCCIP TUBB4B BZW1 RAD17 FTH1 XPO1 DUSP12 FAM20B MRPL48 MPLKIP GTF3A HNRNPR ANAPC13 MORF4L2 POLE3

Link: https://pubchem.ncbi.nlm.nih.gov/compound/9797919
